Organism: Homo sapiens
Source: Enrichr library Diabetes Perturbations GEO 2022
Set type: genes differentially expressed in disease samples or models against controls
Resource: https://appyters.maayanlab.cloud/#/Gene_Expression_T2D_Signatures

Up-regulated or higher (190):
CDKL5, CCBE1, PRRG4, ALG10B, ASPM, SMG1, PDPR, LYST, KMT2E, ABCC9, BEST3, SPRTN, ADCY9, NAV3, ARHGAP20, USF3, TLL2, INO80D, MED13, TET2, ADNP, TMEM178B, TENM2, ACSS3, SLC8A1,
ASB15, KLHL28, STON2, AFF2, RICTOR, CYP26B1, TJP1, VPS13C, SNTB1, DST, MUC6, ZFHX4, FBXL7, RNF125, ZDHHC23, ZBTB16, PER2, TMTC3, KLF9, TRPM3, TBC1D8B, PM20D2, FAT4, ZBTB20, LRRC58,
NAALADL2, SETBP1, HIPK2, MOXD1, ROBO1, KMT2D, EML6, CAPS2, MED12L, LMBRD2, WDFY2, HRK, SV2C, ADAMTS6, CLCA2, USP34, WNT2B, TENM1, FYCO1, WNT16, ERBB4, PER3, HAPLN1, CEP85L, NBEAL1,
CYP1A1, RASAL2, MUC4, CCDC82, ANKRD26, PPARA, LEPR, SNED1, CHSY3, ATAD2B, ARHGAP32, SLC38A11, PRKG1, ANKK1, LCOR, MTCP1, AKAP5, ADCY10, TLR8, ATM, GALNT5, CDH19, EPHA3, CCDC63, ATRX,
ADAMTS12, INHBA, STYX, EDEM3, USP31, ASH1L, PDE11A, KLF12, GUCY1A2, RBM41, XPO4, SAMD5, SSTR4, PPP1R12A, LNPEP, GPR137C, ARID5B, SACS, ABCA6, ZBTB37, NT5C1A, KCNMA1, TMEM132C, KIF13B, GPR63,
CCDC18, UTRN, DMXL1, CSMD1, C1QL3, BRWD3, LRRN1, GABRA1, PRRT2, UPRT, LYSMD3, PREX2, DDI2, NR2C2, ARHGAP5, UNC80, NFAT5, MAP3K13, WNK1, ZXDA, CYP27B1, ATP13A3, ZC3H12C, COL11A1, KLHL3,
CPEB4, FAM124B, HTR2A, SLC60A1, FAR2, PLAG1, TAL2, VPS13A, ZKSCAN7, AP4E1, HGF, PTPRT, ANO5, STON1, SORBS1, SYT2, KLHL24, BTBD7, ATP7A, PAPPA, GLCCI1, SCN3A, CLEC3A, PPP1R3A, FOXN3,
ZBED6, KCNA1, NNAT, DCHS2, LANCL3, SATB2, IRS1, GPAM, LVRN, FAM120C, AXDND1, SLFN5, TET3, KLF8, SLC16A14

Down-regulated or lower (187):
A2M, ADD2, ALAS2, ALB, AMBP, ANGPTL4, ANKRD37, APOA1, APOC1, AQP9, ARHGDIG, ASNS, B4GALNT1, BAIAP2L2, BFSP2, BIN2, BMP10, BPGM, CABP7, CAMP, CAPG, CARD11, CCDC85B, CCDC92B, CCL7,
CCL8, CCR7, CD164L2, CD177, CD300E, CD3D, CD3G, CD7, CD79A, CD79B, CDC42EP5, CENPM, CHST8, CITED1, CLDN5, CLEC1B, CLEC4D, CMA1, CRIP3, CRLF1, CTSE, CXCL13, CXCR5, DHCR24, DLK2,
DNAAF1, DPP6, DYRK3, E2F2, EFNA4, EGLN3, ENKUR, EPB42, ETV4, EVA1B, F10, F2RL2, F5, FAT2, FCMR, FERMT3, FOS, GATA1, GCHFR, GNG11, GNGT2, GP1BB, GP5, GP6, GP9,
GPX1, GRIN2C, GYPA, HAS1, HCST, HEMGN, HPX, IER2, IGFLR1, IL1B, IL1R2, ISG15, ISG20, ITGA2B, ITGB3, JSRP1, KCNJ4, KCTD16, KEL, KLF1, KLK10, KLK14, KRT18, KRT19, KRT8,
LAT, LGALS3, LST1, LTB, LTF, LY6G6C, LY6G6F, MB, MFSD2B, MMP8, MPL, MT3, MUC13, NAPSA, NECAB3, NFE2, NKX6-2, NLRP6, NMNAT2, NPPA, NR1I3, NRGN, NRTN, NTS, NXNL2,
NXPH3, OLR1, P2RX1, PAFAH1B3, PCDHA4, PCDHGA8, PDZK1IP1, PEMT, PF4, PGBD5, PGLYRP1, PHYHIPL, PPBP, PRR7, PTGDS, RAB44, RAD9B, RAMP3, RBP7, REC114, RHAG, RUNDC3A, S100A8, S100A9, SAMD11,
SCAND1, SCGB3A1, SERPINB10, SERTAD1, SH2D1A, SLC16A3, SLC23A3, SLC39A4, SLC4A1, SLC6A4, SLFN14, SLPI, SP5, SPINK4, SPRR1A, STMN3, TLX1, TMEM151A, TMEM160, TMEM40, TNFRSF9, TNNC2, TPSB2, TRAPPC6A, TREM1,
TREML1, TREML2, TRIM10, TRIM58, TSPAN8, TSPO2, TUBB1, UBE2L6, UCHL1, UPP1, UTS2B, VIL1

Set: GSE162493 IronDeficientDiet Mm Heart
Study: GSE162493
